Perturbed factor: TET2 (DataSet_03_272)
Organism: Homo sapiens
Source: KnockTF
Method: differential expression after knockdown or knockout of a transcription factor or cofactor; direction is not given

Most changed genes, in the source's order (500):
SNAI2, GRIN3A, ZNF578, TAS2R46, TARP, LRRTM4, ADD3, AHNAK2, SNORD20, OLFM2, TMEM229B, AKR1C2, METAP2, SKAP2, CCDC59, UGT2B17, ERLIN1, CHRNA2, BTG2, ODAM, BRCA1, CDK1, TET2, SCD, SLC7A11,
PRR11, CENPE, OTUD6B, ERCC6L, TRIM22, DIAPH3, H2AC14, LHFPL2, CCDC83, ARL6IP6, AKAP5, ECT2, GHR, E2F8, ZNF726, PERP, ASPM, CENPH, MCM10, MYBPC1, C5orf34, HSP90AA6P, FANCD2, ZPLD1, RNF13,
OR4F4, CCNE2, SNORD116-22, IGF1R, UBLCP1, ARHGAP11A, SKA1, MND1, AKTIP, POLQ, KIF14, OR4P4, YPEL1, H2AC4, PLK4, DSCC1, DPY19L2P2, CXCL10, SGO1, LALBA, DBF4, RPE65, ARHGAP11B, TMEM38B, FAABTP,
GFRA2, SLC2A12, CST1, PAGE2, MNS1, CDCA2, MIR301A, SPC25, NFIA, MIR15B, POLE2, GINS1, DLGAP5, SPAG5, SLFN14, EXO1, ESCO2, H3C7, HMGCLL1, SKA3, KIF20B, KIF18B, CLDN6, FANCB, OR5B3,
DTL, NCAPG2, CCDC15, CYP4Z2P, APOD, CEP152, BLM, CDKN3, FANCI, KNL1, OR4N4, CDC23, CLSPN, RAD51, DEPDC1B, PCDHB2, CENPI, ANKRD36BP1, TPX2, H2AC12, NDC80, NEK2, HAUS6, LINC02901, MKI67,
CDC6, WDR76, MAD2L1, KIF24, KIF11, PSMC3IP, CYP2F1, RUMY2, CDKN1A, NUF2, C4orf46, RACGAP1P1, HELLS, CENPK, TTK, SPC24, KNTC1, ESPL1, H2BC7, SKA2, HJURP, NMU, HMMR, LINC02877, ZMAT3,
MELK, RAD51AP1, SPRR2E, DCAF8L2, CYP3A5, FOXM1, BUB1, RBP3, FAM111B, KIF4A, TMT1A, SIGLEC16, NAPEPLD, NUSAP1, CAMK2D, MCM8, MIR199A1, DDX1, FANCC, APOBEC3B, GIMAP2, IL6ST, CHEK1, CDCA8, CNBD1,
OXR1, POLA2, NEMP2, TRIM48, SEPTIN10, SCARNA14, MORF4, BRIP1, LAPTM4B, TNFRSF19, H3C10, STIL, MIR133B, LUZP6, AURKA, GPX8, OR6P1, TFRC, CDCA7L, ZNF847P, TOP2A, CDC7, AFF3, PBK, MIR33A,
SMC4, CDCA3, STMN2, KRT9, ABAT, ATAD5, MAF, PRSS8, TIPIN, SMC2, ANLN, ATAD2, CLCNKB, ZNF558, MYBL2, MCM6, USP46, CD274, KIF2C, OR2B6, KIF15, OR9Q1, KIF18A, KIFC1, NEIL3,
POLR1F, FBXO5, VSIG1, DEPDC1, YPEL2, GABBR1, WBP4, KBTBD6, OR52L1, OR1C1, ACSM1, CYP4A11, TYMS, MMGT1, CDC45, MCM4, TMEFF2, NCAPH, MASTL, GPSM2, RMI1, GRM2, H3C1, CFAP126, SMPX,
H1-5, SPEN-AS1, CENPQ, NCAPG, BRCA2, PCTP, EME1, ZNF846, SCML1, KIF20A, RAD54L, ZNF695, CCDC18, NEMP1, PCLAF, GZMK, GNB4, OTUD4, POTEG, OR6C74, VN1R4, SLC10A5, STOX1, SLC39A8, ZWINT,
SLC27A2, EPHA7, CENPW, MRAS, GEN1, HBS1L, H2BC11, SVIP, PCDH9, RBBP8, CPXM1, MOGAT3, PCDHB15, SULT1C4, DCUN1D1, HIRIP3, KLHL2, PRRG4, OR14I1, CEP126, PLAGL2, YPEL5, STAMBPL1, POLA1, PIK3IP1,
MBNL3, ADAM28, PCDH11X, FN3KRP, SLF1, EXPH5, AKAP7, SH3RF3, SLC25A40, CBFB, CHEK2, CHAC2, MIR208A, OR5E1P, MMS22L, TMEM116, SPINK14, MRE11, LRRCC1, LIN9, DRAM1, ZNF491, MIR194-1, VRK1, MCM3,
CDCA5, CENPF, RRM1, HOXD12, RNU12, OR8H1, KIF4B, CXCL11, OR13H1, PLK1, ADRB3, LCE1B, ADA, H2AC13, MYBL1, DHFR, WDHD1, TAS1R1, MIR216A, SASS6, IL31, SPIN2A, MAGED4, LINGO3, MYLIP,
MYB, WDR62, ASCL4, SPINK1, TLCD4, GNPTAB, BLTP3B, FIGN, RTKN2, FIRRM, H2BC14, HSD3BP4, SFT2D2, CP, DUSP10, HMGB2, VPS4B, RBP1, BUB1B, CDC25C, CBLN2, CCNB1, KIAA0040, ENPP6, PRIM1,
CXADR, ALDH7A1, PCDHB3, MYOZ1, OR5AK2, CCNB2, GTSE1, CKAP2L, LMBR1L, CBY2, H2BC9, CCR10, ORC6, GRIK2, EPS8, ISL1, OR6C76, RBL1, G2E3, CEP55, RPS6KA6, PRC1, TMPRSS2, CCNA2, CHML,
BST2, AXL, SPIN4, TAPT1, TK1, SERPINB5, DNASE2B, SLC25A19, ZNF257, PAWR, MAP3K5, TUBAL3, ACTA2, MYLK2, MYO1F, MS4A1, KDM5B, IDE, CRHBP, KLHL24, OR6M1, RNASEH2A, BZW2, FHIT, HAUS2,
BLZF1, SNORA69, SCARNA23, KIF5C, TMEM70, MCM2, CPPED1, SLC24A3, SAMD9, PSG4, MTBP, KCND2, CCL26, CCR3, SERTAD3, MBNL2, CHRNA5, E2F7, CFAP97, MIR181B2, ITGA6, NDST4, OR6C3, H4C1, TRAIP,
ASF1B, ADIPOQ, CHAF1B, S100A1, SOAT1, ANP32E, MIRLET7F2, B3GLCT, AP3B2, PLSCR3, NUP62CL, CD300LD, TIPE1, RUNDC3A, AKR1C3, RBM24, TIMELESS, CES3, HPGD, CIT, KLHL28, APOBEC3F, TAS2R16, TRIM68, VIT,
GINS2, KIF23, SKP2, KLRA1P, CENPO, LOC154872, IKZF3, LOC440896, HNRNPA1L2, WEE1, LRRC8A, SNORD114-2, MAK16, CDK2, NIPAL2, STRN3, SACK1D, ACP5, REG3A, H3C2, KCNN2, PIGW, NBR1, MAEL, TP53INP1
